Organism: Homo sapiens
Source: Harmonizome dataset CMAP Signatures of Differentially Expressed Genes for Small Molecules
Set type: small molecule perturbation
Association: gene-small molecule associations by differential expression of gene following small molecule perturbation
Measurement: gene expression by microarray

Increased expression (98):
SLC39A9, SEMA3F, ADM, PTGS2, DEPP1, PRF1, YY2, CACNA1I, APC, GLP1R, VGLL3, DHODH, H1-3, TMEM209, ITGB4, ESRRA, ZNF277, CRY2, ELAC2, RAB11B, TUT1, HNRNPA3, SEMA3B, STAG3L4, GPRC5D,
ZNF141, RBM19, PRR4, SKP2, PIP5K1A, SGCB, ABCA1, CHRNA9, CPNE7, SPTBN1, DHRS3, POLR1F, PTPN11, SULT1B1, PMS2P3, LRRK1, CDC42, FBXO2, SMYD5, IL1B, SMG5, SYNGR1, SPOCK3, PPP1R3C, CCDC186,
C1QTNF3, THBD, PDGFB, TMEM53, EGR1, DUSP1, KITLG, URB1, ALDH3B1, FAM168A, AHI1, RAC3, NELL2, MMP14, ARHGDIA, IFNA17, TMEM259, BCL2L1, STX5, SOX12, PLA2G7, CFH, VPS41, NPAS2, MID1,
TXK, GPATCH2L, DNAJB9, NF2, MECP2, ABHD18, PLCG1, SCD, VEGFA, CHMP6, CBLIF, UBE3A, PBXIP1, EFEMP2, ZNF287, TLE4, AAK1, RPS9, PCNX2, CWF19L1, NF1, EWSR1, TUSC2

Decreased expression (99):
- MCTP1 (multiple C2 and transmembrane domain containing 1)
- POLR3D (RNA polymerase III subunit D)
- SEZ6L2 (seizure related 6 homolog like 2)
- SCUBE3 (signal peptide, CUB domain and EGF like domain containing 3)
- CAPN5 (calpain 5)
- NFIX (nuclear factor I X)
- PLEKHG6 (pleckstrin homology and RhoGEF domain containing G6)
- TEDC2 (tubulin epsilon and delta complex 2)
- PCYT2 (phosphate cytidylyltransferase 2, ethanolamine)
- UNKL (unk like zinc finger)
- SLC12A9 (solute carrier family 12 member 9)
- E4F1 (E4F transcription factor 1)
- GPRIN2 (G protein regulated inducer of neurite outgrowth 2)
- DDX54 (DEAD-box helicase 54)
- EFNA3 (ephrin A3)
- XPNPEP3 (X-prolyl aminopeptidase 3)
- RBM38 (RNA binding motif protein 38)
- XAB2 (XPA binding protein 2)
- FGF1 (fibroblast growth factor 1)
- SDC3 (syndecan 3)
- TRPC4AP (transient receptor potential cation channel subfamily C member 4 associated protein)
- PPBP (pro-platelet basic protein)
- ACBD4 (acyl-CoA binding domain containing 4)
- OLFML2A (olfactomedin like 2A)
- IFI6 (interferon alpha inducible protein 6)
- IL17RB (interleukin 17 receptor B)
- MYLIP (myosin regulatory light chain interacting protein)
- DENND4B (DENN domain containing 4B)
- ABCA7 (ATP binding cassette subfamily A member 7)
- ALG12 (ALG12 alpha-1,6-mannosyltransferase)
- HECTD3 (HECT domain E3 ubiquitin protein ligase 3)
- ADAMTS1 (ADAM metallopeptidase with thrombospondin type 1 motif 1)
- TMEM40 (transmembrane protein 40)
- ZNF696 (zinc finger protein 696)
- VASP (vasodilator stimulated phosphoprotein)
- IFI35 (interferon induced protein 35)
- NDE1 (nudE neurodevelopment protein 1)
- ANKRD36 (ankyrin repeat domain 36)
- USP6 (ubiquitin specific peptidase 6)
- TRNAU1AP (tRNA selenocysteine 1 associated protein 1)
- ZBED1 (zinc finger BED-type containing 1)
- JAM3 (junctional adhesion molecule 3)
- ERCC2 (ERCC excision repair 2, TFIIH core complex helicase subunit)
- SNPH (syntaphilin)
- KRT37 (keratin 37)
- FHOD1 (formin homology 2 domain containing 1)
- LY6G5C (lymphocyte antigen 6 family member G5C)
- MGC12488
- NALF1 (NALCN channel auxiliary factor 1)
- ARAP3 (ArfGAP with RhoGAP domain, ankyrin repeat and PH domain 3)
- BMP4 (bone morphogenetic protein 4)
- LYPD3 (LY6/PLAUR domain containing 3)
- SH3GL2 (SH3 domain containing GRB2 like 2, endophilin A1)
- MNX1 (motor neuron and pancreas homeobox 1)
- SPATA2L (spermatogenesis associated 2 like)
- USP20 (ubiquitin specific peptidase 20)
- PCOLCE (procollagen C-endopeptidase enhancer)
- DYRK3 (dual specificity tyrosine phosphorylation regulated kinase 3)
- SLC67A1 (solute carrier family 67 member 1)
- CLUH (CLUH binding protein of NUMT mRNA)
- AGPAT4 (1-acylglycerol-3-phosphate O-acyltransferase 4)
- PRR14L (proline rich 14 like)
- EGF (epidermal growth factor)
- APH1B (aph-1B gamma-secretase subunit)
- BMERB1 (bMERB domain containing 1)
- TIMP4 (TIMP metallopeptidase inhibitor 4)
- SEC61A2 (SEC61 translocon subunit alpha 2)
- HDAC4 (histone deacetylase 4)
- NHERF1 (NHERF family PDZ scaffold protein 1)
- NDP (norrin cystine knot growth factor NDP)
- TM7SF2 (transmembrane 7 superfamily member 2)
- NPDC1 (neural proliferation, differentiation and control 1)
- CYB5R2 (cytochrome b5 reductase 2)
- FAAP24 (FA core complex associated protein 24)
- PC (pyruvate carboxylase)
- CHRNB1 (cholinergic receptor nicotinic beta 1 subunit)
- TTLL7 (tubulin tyrosine ligase like 7)
- TCF7L1 (transcription factor 7 like 1)
- C1orf115 (chromosome 1 open reading frame 115)
- RNF122 (ring finger protein 122)
- POMT2 (protein O-mannosyltransferase 2)
- PYCR3 (pyrroline-5-carboxylate reductase 3)
- NYNRIN (NYN domain and retroviral integrase containing)
- LARP6 (La ribonucleoprotein 6, translational regulator)
- PAK3 (p21 (RAC1) activated kinase 3)
- DTX2 (deltex E3 ubiquitin ligase 2)
- IFI27 (interferon alpha inducible protein 27)
- ZNF473 (zinc finger protein 473)
- LRFN4 (leucine rich repeat and fibronectin type III domain containing 4)
- BCAS3 (BCAS3 microtubule associated cell migration factor)
- WFS1 (wolframin ER transmembrane glycoprotein)
- WDR91 (WD repeat domain 91)
- IL32 (interleukin 32)
- NBEAL2 (neurobeachin like 2)
- DKFZP586I1420 (uncharacterized protein DKFZp586I1420)
- LRP5L (LDL receptor related protein 5 like (pseudogene))
- USP27X (ubiquitin specific peptidase 27 X-linked)
- GTF3C5 (general transcription factor IIIC subunit 5)
- PCBP4 (poly(rC) binding protein 4)

Gene list: tretinoin-1211
